Organism: Homo sapiens
Source: Enrichr library Gene Perturbations from GEO
Set type: genes differentially expressed after knockdown, knockout, mutation or overexpression of the named gene
Resource: http://www.ncbi.nlm.nih.gov/geo/

Up-regulated or higher (291):
ACTA2, ADAM9, ADAMTS1, ADD3, ADM, AFAP1, AKAP12, ALDH1A1, ALDOA, ANXA2P2, APP, ARLN, ARMCX2, ASB5, ASNS, ASS1, ATF4, BCAT1, BEX3, BNIP3, BNIP3L, C1orf198, C1R, C1S, CA12,
CCDC80, CCL2, CCNG1, CD248, CD81, CEBPB, CEBPD, CHSY1, CLDN11, CNN3, COL1A1, COL3A1, COL4A1, COL5A1, COLEC12, COMMD6, COX7C, COXFA4, CREG1, CTHRC1, CXCL1, CYBRD1, DCN, DDB1, DDIT4,
DDOST, DHCR24, DPM1, DPYSL2, DSP, EDIL3, EEF1B2, EEF1G, EEF2, EFEMP1, EIF3E, EIF3L, EMP1, ENPP2, FAM162A, FBN1, FERMT2, FHL2, FKBP9, FN1, FRMD6, FST, FSTL1, FTH1, FTH1P5,
FZD7, GABARAP, GARS1, GAS5, GASK1B, GBE1, GJA1, GPX8, GREM1, GSTP1, HEG1, HERPUD1, HIF1A, HSBP1, IARS1, ID2, IFI16, IFITM3, IGFBP3, IGFBP4, IGFBP5, IGFBP6, IGFBP7, IL1R1, ISCU,
ITGAV, ITM2B, KDELR3, KRT19, KRT34, KRTAP1-5, LAMC1, LAPTM4A, LBH, LGALS3, LITAF, LOC728825, LOX, LOXL1, LOXL4, LUM, LXN, MAB21L1, MAGED1, MARCKS, MARCKSL1, MEST, MFAP5, MIF, MIR4435-2HG,
MLLT11, MME, MMP2, MOXD1, MSMO1, MT-CO3, MT-ND3, MT-ND4, MTHFD2, MXI1, MXRA5, MXRA7, MYH10, NACA, NARS1, NDN, NDRG1, NDUFA1, NFIL3, NNMT, NORAD, NREP, NTN4, NUPR1, OLFML3,
OSR2, OST4, OSTC, P4HA1, P4HB, PABPC3, PAMR1, PCOLCE, PFDN5, PFN2, PGAM1, PGK1, PGM1, PGRMC1, PHGDH, PLOD1, PLOD2, PNRC1, POSTN, PPA1, PPIB, PRDX4, PRDX5, PRSS12, PSAP,
PSAT1, PTGFRN, PTX3, RAB13, RCN1, RPL11, RPL12, RPL13A, RPL13AP6, RPL15, RPL17, RPL18AP3, RPL19, RPL22, RPL22L1, RPL23, RPL26, RPL27, RPL28, RPL29, RPL3, RPL31, RPL34, RPL36, RPL36A,
RPL4, RPL5, RPL6, RPL7, RPL7A, RPL8, RPL9, RPLP0P6, RPS11, RPS13, RPS14P3, RPS17, RPS25, RPS26, RPS29, RPS3, RPS4X, RPS4Y1, RPS5, RPS6, RPS6KA2, RPS7, RPS8, RPS9, RSL24D1,
S100A11, SACS, SASH1, SDC4, SDCBP, SEC22B, SEC23A, SEC61G, SELENOF, SELENOM, SERINC1, SERPINB2, SERPINE1, SERPINF1, SERPINH1, SGK1, SH3BGRL, SLC25A6, SLC7A5, SNAI2, SNHG6, SNHG8, SNX18, SNX6, SPARC,
SPOCK1, SRPX, SSR3, STX17-AS1, SULF1, TAGLN, TCEAL9, TENM2, TES, TFPI2, TFRC, TGFBI, TGFBR1, TGFBR3, THBS1, THBS2, THY1, TIMP1, TMEM14C, TMEM263, TMEM45A, TMSB4X, TNFAIP8, TOB1, TOMM20,
TOMM7, TPI1, TUBA1A, UBE2E1, UBE2E2, UCHL1, UGCG, UQCR11, UQCRB, VAT1, VCAN, VGLL3, WIPI1, WNT5A, XPOT, ZFAS1

Down-regulated or lower (308):
DKK1 ACTB APOBEC3B MT1X CSE1L TNFRSF12A NXN IER5 HMGN3 RPL26L1 CCNA2 COL5A2 SOCS2 HMGB1 MSN FHL1 SERPINB7 CCT5 YBX1 PRC1 MORF4 CNRIP1 NUF2 GTF3C6 CKS1B
TOP2A SMS FOSL1 HNRNPAB GNG5 MYLK HSPA8 UBP1 TAGLN2 AKR1B1 SET RND3 KIFBP SPDL1 RPL7L1 YWHAQ PPP1R18 CDK1 PTTG1 CUTA ID3 ACTN4 NUSAP1 PTMA ALCAM
EMP3 NR2F1 HNRNPA1 FOXF1 PDLIM1 HSPB1 DDX39A CEP55 PCBP1 BIRC2 UHRF1 CAVIN3 TUBB3 RFLNB CCNB1 HSP90AB1 PNMA1 PPP1CC DKK3 CKS2 TOMM6 SOD1 DEK SPAG5 HMGN2
SSTR1 SACK1D CD44 EVA1A ARL6IP1 UBC IGFBP2 PSMA7 HLA-G PCNA MEIS2 NUDT15 COL11A1 ACTG1 PSRC1 COX8A FEZ2 TRMT5 GNAI1 UBE2C SNRPB CS ARHGAP18 MT-CO2 SRSF2
ID1 SRGN FOXM1 UBE2E3 CBX1 HDGF ACTN1 USP1 NEDD8 RARS1 MMP1 SNRPG HSPH1 CALM2 ODC1 ZMPSTE24 CDC20 PIMREG PCLAF DUT MTCH1 HSP90AA1 CDKN2C YWHAZ MT1E
CSRP2 HNRNPK RAC1 GNB1 DLGAP5 LOC100505584 HACD2 GMNN MACIR ATP1B3 CDK2AP1 FGF5 TUBB4B TPX2 SH3BP4 TMEM47 MRFAP1 ANP32B ILF2 PSMD2 OXTR PRDX1 TNS3 UQCRC1 CTNNAL1
TRIP13 MCM7 ANLN BASP1 JPT1 MYBL1 RAN ATP5F1B SETP4 DDX21 STOM SLC25A5 PSMA6 AMIGO2 NQO1 TMEM50A RAP1B KIF11 ALYREF HMGB2 RBBP7 HLA-B TPRKB RACGAP1 RPL41
LMNB2 AURKA H2AZ1 CDCA3 SLC38A2 CLIC1 HNRNPA3 BUB3 CDC25B PBK CDKN3 EBNA1BP2 PSMC3 DRAP1 S100A4 TK1 GNB2 ACADVL CENPW MT-CO1 PPP1CA LMNB1 ATP2B1 H2AX TUBB
TMBIM4 PRR11 UAP1 C12orf75 MELK TUBA1C SLBP MYADM NCAPG2 PTGES3 EIF4A1 LMNA H3-3B UBE2S TUBG1 LAMTOR1 TUBA1B HMMR VCP MRPS24 CCT6A PSMD1 EPS8 ERH UQCRFS1
RASA1 MMP3 CAV2 ANXA2 IL7R BOLA3 CAVIN1 ELL2 TMBIM6 CENPE EXOSC9 DNMT1 ARPC2 RUVBL2 SUMO3 CORO1C CACYBP PTTG1IP CERS2 COL6A3 ANP32E RRM1 PRKAR2B GULP1 SKA2
HAT1 RRM2 AEBP1 KIF20A DNAJA1 SURF4 ACTR3 TPM1 ASPM MAD2L1 PTMAP5 MT2A DYNLL1 CCDC71L DCTN3 ZWINT TMX2 NUCKS1 H2AZ2 STUB1 AIDA PLP2 RAD51AP1 TYMS CAP1
KPNA2 H4C3 BIRC5 IFIT3 PAPSS2 PSMD14 VBP1 HNRNPA2B1 XRCC6 MIR1244-3 TAX1BP3 AXL TUBB6 HNRNPR MGLL SMC4 CKAP2 PPIA TALDO1 CCT2 CTSC CFL1 CCN1 BUB1B SHCBP1
FH AMD1 TUBB2A LPAR1 VEGFC HLA-C HNRNPC WSB2

Set: KDM4C natural variation human GSE41040 sample 617
Study: GSE41040
